CPC018 SKB 24H-nsc 632839 hydrochloride-10.0
Homo sapiens, Enrichr library LINCS L1000 Chem Pert

Set type: genes differentially expressed after treatment with a drug or compound
Resource: https://clue.io/

Up-regulated or higher (144):
ABCA1 ACTG1 ADAMTS8 ADCY9 ADIPOR1 ADRA1A AHSA1 AK2 ALG8 ANGEL2 ANKRD36BP2 ANXA2P1 ANXA2P2 AP2S1 APMAP AQP1 ASIC2 ATG4B ATP2B2 ATRX AURKA BAP1 BBX BEX4 BRD3OS
BSPRY BTBD7 BTD C11orf71 CACNA1B CACNA1D CALD1 CALM3 CAPN3 CASP10 CCDC59 CCL25 CD84 CDC14B CDKN1C CENPC CEP104 CHMP6 CIAO3 CLCN7 CLN5 CTRB2 CXCL10 CYP2R1 DBI
DDX4 DICER1 DIPK2B DTNA DUT DVL1 DYNC1LI1 ELAC2 EML3 ENPP1 ESR1 FKBP1A FN1 FNBP1 FOXC2 FSCN1 GADD45A GALNS GAPDH GOLGA2 GPR107 GYG2 HAVCR1 HERC6 HLA-DRA
HNF4G HOMER2 HPRT1 HSP90B1 HSPG2 HSPH1 HTATSF1 HUNK IFT81 IGHM IGKC IQGAP1 ITGB5 ITGB6 KBTBD2 KLF9 KRT4 KXD1 LAMB4 LIMK1 LMX1B LSM14A MAP2K2 MEIS3P1 MELK
MSX1 MTMR7 NBR1 NCR3 NNT NPRL3 NQO2 NREP NRIP2 NRIP3 NTRK2 NUDT21 NUDT7 NUSAP1 OR10H2 OSGIN1 PHGDH PKLR PLCB3 PPCDC PPWD1 PRCP PRDM13 PTK2B QTGAL
REG1CP RER1 RETREG2 RFC2 SKIC2 SOX11 STK38 TAF4 TCP10L3 TIMP2 TMEM230 TMEM97 UBE2C UBE3B WWC2 ZNF10 ZNF586 ZNF589 ZSWIM8

Down-regulated or lower (147):
- JADE2 (jade family PHD finger 2)
- CREB1 (cAMP responsive element binding protein 1)
- CD58 (CD58 molecule)
- IFNW1 (interferon omega 1)
- ZNF813 (zinc finger protein 813)
- ADI1 (acireductone dioxygenase 1)
- ALDH4A1 (aldehyde dehydrogenase 4 family member A1)
- DCAF7 (DDB1 and CUL4 associated factor 7)
- PIN1 (peptidylprolyl cis/trans isomerase, NIMA-interacting 1)
- BRCA2 (BRCA2 DNA repair associated)
- CSH1 (chorionic somatomammotropin hormone 1)
- CREM (cAMP responsive element modulator)
- ATP9A (ATPase phospholipid transporting 9A)
- CSPG4 (chondroitin sulfate proteoglycan 4)
- EIF1AX (eukaryotic translation initiation factor 1A X-linked)
- MUC1 (mucin 1, cell surface associated)
- CACNB1 (calcium voltage-gated channel auxiliary subunit beta 1)
- FH (fumarate hydratase)
- DKC1 (dyskerin pseudouridine synthase 1)
- RADX (RPA1 related single stranded DNA binding protein, X-linked)
- APOC4 (apolipoprotein C4)
- FAM163A (family with sequence similarity 163 member A)
- KIR3DL1 (killer cell immunoglobulin like receptor, three Ig domains and long cytoplasmic tail 1)
- TARBP1 (tRNA guanosine 2 -O-methyltransferase TARBP1)
- ATG4A (autophagy related 4A cysteine peptidase)
- ALDH7A1 (aldehyde dehydrogenase 7 family member A1)
- ATP6V0E1 (ATPase H+ transporting V0 subunit e1)
- COLGALT2 (collagen beta(1-O)galactosyltransferase 2)
- CDC42EP1 (CDC42 effector protein 1)
- NUCB2 (nucleobindin 2)
- FXR1 (FMR1 autosomal homolog 1)
- ENOX2 (ecto-NOX disulfide-thiol exchanger 2)
- DTX2 (deltex E3 ubiquitin ligase 2)
- LINC01565 (long independently transcribed non-coding RNA 1565)
- CRYZ (crystallin zeta)
- SRC (SRC proto-oncogene, non-receptor tyrosine kinase)
- FOXD2 (forkhead box D2)
- IFT122 (intraflagellar transport 122)
- ACTN4 (actinin alpha 4)
- ADAM17 (ADAM metallopeptidase domain 17)
- CD7 (CD7 molecule)
- PRPF40A (pre-mRNA processing factor 40A)
- IKBKB (inhibitor of nuclear factor kappa B kinase subunit beta)
- CMPK1 (cytidine/uridine monophosphate kinase 1)
- CXCR5 (C-X-C motif chemokine receptor 5)
- ARNT2 (aryl hydrocarbon receptor nuclear translocator 2)
- DCC (DCC netrin 1 receptor)
- ANGEL2 (angel homolog 2)
- CEP97 (centrosomal protein 97)
- ZNF787 (zinc finger protein 787)
- NAV2 (neuron navigator 2)
- ALAS1 (5'-aminolevulinate synthase 1)
- APRT (adenine phosphoribosyltransferase)
- EGOT (eosinophil granule ontogeny transcript)
- HOXC10 (homeobox C10)
- FUBP1 (far upstream element binding protein 1)
- BLVRA (biliverdin reductase A)
- CYP2A7P1 (cytochrome P450 family 2 subfamily A member 7 pseudogene 1)
- ELK1 (ETS transcription factor ELK1)
- ACAA2 (acetyl-CoA acyltransferase 2)
- IKBKE (inhibitor of nuclear factor kappa B kinase subunit epsilon)
- FBXO11 (F-box protein 11)
- HNRNPD (heterogeneous nuclear ribonucleoprotein D)
- CYP3A43 (cytochrome P450 family 3 subfamily A member 43)
- BLCAP (BLCAP apoptosis inducing factor)
- CAND2 (cullin associated and neddylation dissociated 2 (putative))
- ZNF814 (zinc finger protein 814)
- ACO2 (aconitase 2)
- ZNHIT3 (zinc finger HIT-type containing 3)
- C1orf115 (chromosome 1 open reading frame 115)
- CIB2 (calcium and integrin binding family member 2)
- ARHGEF16 (Rho guanine nucleotide exchange factor 16)
- CHD3 (chromodomain helicase DNA binding protein 3)
- TBL1Y (transducin beta like 1 Y-linked)
- FPR2 (formyl peptide receptor 2)
- ARHGAP11A (Rho GTPase activating protein 11A)
- AGXT (alanine--glyoxylate aminotransferase)
- CREB3L1 (cAMP responsive element binding protein 3 like 1)
- CDC14A (cell division cycle 14A)
- IDH3A (isocitrate dehydrogenase (NAD(+)) 3 catalytic subunit alpha)
- ZNF821 (zinc finger protein 821)
- TCF3 (transcription factor 3)
- CHIC2 (cysteine rich hydrophobic domain 2)
- EPHB3 (EPH receptor B3)
- DDAH1 (dimethylarginine dimethylaminohydrolase 1)
- CMA1 (chymase 1)
- ADO (2-aminoethanethiol dioxygenase)
- CDK13 (cyclin dependent kinase 13)
- CPNE6 (copine 6)
- CHD7 (chromodomain helicase DNA binding protein 7)
- RNMT (RNA guanine-7 methyltransferase)
- PRLH (prolactin releasing hormone)
- ZNF816 (zinc finger protein 816)
- EIF3M (eukaryotic translation initiation factor 3 subunit M)
- KIR2DL2 (killer cell immunoglobulin like receptor, two Ig domains and long cytoplasmic tail 2)
- IDH2 (isocitrate dehydrogenase (NADP(+)) 2)
- TCEA2 (transcription elongation factor A2)
- ELK4 (ETS transcription factor ELK4)
- CHRNG (cholinergic receptor nicotinic gamma subunit)
- CD3E (CD3 epsilon subunit of T-cell receptor complex)
- ASGR2 (asialoglycoprotein receptor 2)
- P2RY14 (purinergic receptor P2Y14)
- SHB (SH2 domain containing adaptor protein B)
- KAT2B (lysine acetyltransferase 2B)
- CETN3 (centrin 3)
- CXCL12 (C-X-C motif chemokine ligand 12)
- ATP8A1 (ATPase phospholipid transporting 8A1)
- DCAF6 (DDB1 and CUL4 associated factor 6)
- TOP2A (DNA topoisomerase II alpha)
- EHD3 (EH domain containing 3)
- CPNE3 (copine 3)
- CLN3 (CLN3 lysosomal/endosomal transmembrane protein, battenin)
- CCN2 (cellular communication network factor 2)
- ELP5 (elongator acetyltransferase complex subunit 5)
- KYAT3 (kynurenine aminotransferase 3)
- AASDHPPT (aminoadipate-semialdehyde dehydrogenase-phosphopantetheinyl transferase)
- FNDC4 (fibronectin type III domain containing 4)
- ZMIZ1 (zinc finger MIZ-type containing 1)
- TLR4 (toll like receptor 4)
- SGF29 (SAGA complex associated factor 29)
- GGA1 (golgi associated, gamma adaptin ear containing, ARF binding protein 1)
- EVC (EvC ciliary complex subunit 1)
- COPB2 (coat protein complex I subunit beta 2)
- NUP133 (nucleoporin 133)
- ADAM28 (ADAM metallopeptidase domain 28)
- DNAJC22 (DnaJ heat shock protein family (Hsp40) member C22)
- CFI (complement factor I)
- CSNK2A1 (casein kinase 2 alpha 1)
- EEF1D (eukaryotic translation elongation factor 1 delta)
- CRY2 (cryptochrome circadian regulator 2)
- BNIP3L (BCL2 interacting protein 3 like)
- ASAP3 (ArfGAP with SH3 domain, ankyrin repeat and PH domain 3)
- NUP98 (nucleoporin 98 and 96 precursor)
- HLA-DMA (major histocompatibility complex, class II, DM alpha)
- ABCC8 (ATP binding cassette subfamily C member 8)
- CDH6 (cadherin 6)
- EYA2 (EYA transcriptional coactivator and phosphatase 2)
- IQGAP1 (IQ motif containing GTPase activating protein 1)
- BID (BH3 interacting domain death agonist)
- ID4 (inhibitor of DNA binding 4)
- BCLAF1 (BCL2 associated transcription factor 1)
- IDH1 (isocitrate dehydrogenase (NADP(+)) 1)
- CYP3A4 (cytochrome P450 family 3 subfamily A member 4)
- NUP62 (nucleoporin 62)
- ABAT (4-aminobutyrate aminotransferase)
- DNAH3 (dynein axonemal heavy chain 3)
- DCAF11 (DDB1 and CUL4 associated factor 11)
